Gene list: ODQ
Species: Homo sapiens
Database: Enrichr library LINCS L1000 Chem Pert Consensus Sigs
Set type: genes differentially expressed after treatment with a drug or compound
Resource: https://maayanlab.cloud/sigcom-lincs/#/Download

Up-regulated or higher (245):
DLG1, ATP5MF, PSMD10, TMEM258, MAT2A, CXCL13, RAI14, FHL2, SLC31A2, TIPARP, GSAP, CYB5R2, TNC, MAF, TSKU, COL15A1, GK, FAP, PTER, EMP3, MET, MCUR1, NPRL2, RAB11FIP2, GSTA4,
UBL5, DPYSL2, CXCL14, AHR, THY1, NCF2, ABCA2, TBX3, CLNS1A, SLCO3A1, GNAI1, ALG13, PWP1, RASSF4, HTRA2, MICAL2, AZGP1, CCL18, AHNAK2, AKR1C2, IRS2, NFIL3, STEAP1, NFATC3, MAFB,
SFTPB, MEOX2, CYB5A, COMP, IL17RB, SLC39A6, SLC75A1, ZFC3H1, KRT16, MAP3K8, ALG8, TLR2, RDH11, AKR1C3, PIK3IP1, DCTD, IMP3, IL32, PRDX4, EGR2, ENPP2, SLC7A7, TP63, FBLN2, FLG,
ADIRF, CD58, ATP8A1, GATA3, IGFBP6, RSRC1, SCML2, TAGLN2, CTSK, HACD1, SLC39A14, FABP5, F13A1, MRPS33, STAG3, SLC11A2, CERS2, S100A6, UBE2E3, SFTPA2, ABCC4, KRT14, SFN, MLH3, COCH,
NKX3-1, PSMB5, GGH, LCE2B, ZNF32, SERPINF1, TGFBI, AXL, SCGB1D2, GPNMB, SPOCK1, F5, CNN3, SLC2A1, CLDND1, PMP22, IGF2BP3, TNFAIP6, SELENOW, SOD2, ELOVL5, SCGB2A2, AKR1B1, MAP7, C1S,
SULT1C2, DSP, HSPB8, LANCL1, NEMF, STK26, ANXA5, RTRAF, PIGF, CILP, HOPX, HSPA2, TBC1D4, IKZF1, DDX10, ABHD4, RORA, LYPD3, NEDD8, REXO2, MME, NNMT, CSF2RB, ITGBL1, CRYAB,
ALDH1A1, RPIA, CYP26B1, ABCA8, FIS1, UQCRQ, KRT17, UGCG, ACSL4, OAS3, KRR1, FAIM2, BTK, ANPEP, PLSCR1, IPO13, ITFG1, POLE2, TIMM9, HMOX1, SMS, EML3, CKS1B, TIMM17B, SECISBP2L,
NQO2, TGIF1, FMOD, DNAJB2, P2RY14, LMCD1, TPSB2, CD1C, PAK1, SERPINE2, AKR1C1, TIAM1, CALML5, BMP2K, TPSAB1, LYRM4, PGAM1, FKBP11, VAMP1, CCN1, HOXC6, CYP1B1, KYNU, PLSCR3, MRPS30,
NEFM, HPRT1, RELN, RELB, UCHL1, DUSP7, SORD, HMGCS1, TPK1, ITM2A, TMEM147, HMG20B, LSM5, AMACR, HTATIP2, GCLM, UQCR11, KRT10, CCL19, IL6, CPQ, BAG2, NIT2, COLEC12, SKP1,
CELF2, PTGES, CHRDL1, BIRC3, TFF3, DSC1, TNFAIP2, S100A2, ATP5MC1, PFKP, LPAR1, LTF, BICC1, DCLK1, CYP1A1, CSAD, GTF3A, NRN1, ACSL1, OLFML2B

Down-regulated or lower (246):
A2M, ACTG2, ADA2, ADAM10, ADCY2, ADD3, ADGRA3, ADGRG6, AEBP1, AHSG, AKAP8L, ANGPT2, ANXA3, AOC1, APBB2, APOH, ASCL1, ATG3, ATP2A3, ATP2C2, ATP8B1, AZU1, BCHE, BMX, BST2,
C1QB, C7, CA2, CAMK2N1, CASP1, CASP2, CBS, CCDC47, CD177, CD200, CD93, CDC20, CDCA4, CDH1, CEACAM1, CEACAM5, CEACAM6, CEACAM7, CEACAM8, CEP70, CHAC1, CHST1, CLIP2, CLTB, CORO1A,
CRIP2, CTSD, CTSG, CTSS, CX3CL1, CXADR, CYBA, CYCS, DACH1, DBN1, DCHS1, DCT, DEFA4, DEFB1, DHRS2, DHTKD1, DIP2C, DPYSL4, EEF1D, EFNB3, EHF, EIF1AY, EIF2S3, EIF5A, ELANE,
EPCAM, EPHX1, ETFB, EYA1, FAM107A, FAM171A1, FCGBP, FGG, FLNA, FOXC1, FOXG1, GABRP, GLDC, GNA13, GNAS, GPC1, GPD1L, GPM6A, GPM6B, GTF2H3, GYPC, HACD3, HEY1, HLA-B, HNRNPAB,
HNRNPM, HS2ST1, HSD11B2, ID1, ID4, IDH2, IGFBP2, INAVA, ISYNA1, ITM2C, JAG1, KANK1, KIF5C, KLHDC8A, KLK10, KLK11, KRT13, KRT18, KRT19, LAMP5, LAPTM4B, LASP1, LCN2, LEFTY1, LMNB1,
LTBP1, LYZ, MAMLD1, MAST2, MEIS1, MEIS2, MUC16, MUC4, MYH10, MYH14, MYO5C, NCAM1, NCK2, NMU, NPDC1, NPIPB3, NPTX2, NR2F1, NR2F2, NXN, OBSL1, OLFM4, OLFML3, PAEP, PARVA,
PAX6, PBX3, PCSK1N, PDCD4, PDE9A, PDIA3, PEG3, PFKFB3, PITPNC1, PITX1, PLA2G4A, PLAC8, PLCB1, PODXL, PPP1R3C, PRKACB, PRKAR2B, PROM1, PRTN3, PSCA, PTCH1, PTGER2, PUF60, PYGB, RAB11FIP1,
RAD9A, RBP1, REEP1, RFC2, RIPK4, RNASE2, RNASET2, RNF130, RNF138, RPS26, RPS4Y1, RRBP1, RSL1D1, S100A8, SCARB2, SCNN1A, SERPINB2, SEZ6L2, SH2B2, SHB, SHROOM2, SINHCAF, SLC12A2, SLC24A3, SLC25A24,
SLC26A3, SLPI, SNCAIP, SOBP, SORL1, SOX11, SOX17, SPON1, SRC, ST6GAL1, SUPT6H, SUSD4, SYNE2, TBX2, TCF21, TMEM131, TMEM158, TMEM255A, TMEM259, TNFSF4, TOB1, TPM4, TSPAN13, TST, TXNDC9,
U2AF1, UBE2S, UCP2, VAMP8, VWF, WASF1, WFDC1, WLS, WT1, WWC1, WWTR1, YME1L1, ZBTB10, ZCCHC14, ZG16, ZNF160, ZNF331, ZNF394, ZNF586, ZNF665, ZNF91
